BRD3
Homo sapiens, Harmonizome dataset LINCS L1000 CMAP CRISPR Knockout Consensus Signatures

bromodomain containing 3. This gene was identified based on its homology to the gene encoding the RING3 protein, a serine/threonine kinase. The gene localizes to 9q34, a region which contains several major histocompatibility complex (MHC) genes. The function of the encoded protein is not known. [provided by RefSeq, Jul 2008] (NCBI Entrez Gene Database, 8019)

Link: https://ncbi.nlm.nih.gov/gene/8019
Set type: gene perturbation
Association: gene-gene associations by differential expression of gene A following perturbation of gene B
Measurement: gene expression by L1000 assay

Increased expression (249):
KRT18, MAGEA3, SLC24A3, MAGEA12, KANK2, MET, TUBB6, TGFBI, LUC7L3, CXCL9, CST3, SORL1, AMIGO2, SSBP2, EMP3, CPS1, RHOB, SUB1, HHEX, C1QB, SLC38A1, PSIP1, UBE2S, PDGFC, CAV1,
DNAJA3, CD70, CAV2, TXLNA, FIS1, NHERF1, HMGCS2, COL4A5, UAP1, PAFAH1B1, PRDX2, PBX1, RRAGA, MAP7, ADGRG2, ELP1, ANO1, C1QA, NACC2, SETD5, PAN2, DNMT1, NOTCH2, MPRIP, AXL,
RUNX3, TIMM17B, ZBED2, CCL19, AKR1C3, OGT, RAB20, RIN2, CPB1, ZBTB35, KRT7, SLC37A4, TGM2, SH3BGRL, IMPA2, HMG20B, SPEN, ETS2, TSPAN13, CDC20, COL4A6, CRTC3, BMI1, DHRS2, KLHDC2,
SORD, BTBD3, MTCL1, GATM, COPS7A, NCOR2, MAGEB2, DPYSL3, GSTA1, UBP1, SELENOP, ANKRD10, HERPUD1, GOLGA8A, CA2, CEP43, MMP2, VCP, GRHPR, TACC3, SDC4, COL6A2, UBE2M, EGR1, MN1,
AKR1B10, SACS, DSE, PNN, NKTR, CCND1, CPT1A, ST6GALNAC2, LGALS1, DUSP5, DIO2, TRAF5, SOCS1, PPFIA1, TGFB1, NOTCH2NLA, AKAP7, GALNT7, GRB14, DAZAP1, RPS6KA5, NNMT, SAP30, GRIA2, FBXO5,
ZCCHC24, FBXL5, ACTN4, FOXF1, APOLD1, MTMR11, SHTN1, METRN, EDRF1, MS4A6A, DYNLT1, BAD, SYNM, MED13, HOPX, LIMA1, COL4A3, INSIG2, TNS1, CASP10, ADIPOR2, SNRPB, SLC30A1, RHOBTB3, LTBP2,
CCNL2, SERPINA1, CRISPLD2, GOLM1, CFTR, REEP1, C9, PAEP, SNX5, CPVL, IGF2BP3, UBR4, HSPB8, CD151, SH3BP4, PTBP1, INSIG1, SIAH2, EIF4G1, MAGEA4, TNS3, ZNF12, RERE, MAGED1, NKX2-2,
PCSK6, BST2, HBB, AKT1, STXBP2, CYP2C8, WDR13, TCERG1, GABRE, TFAP2C, TARDBP, NNT, DAPK1, WNT5A, HSPA4L, PNISR, EGLN3, KIF18B, COL4A2, SERPING1, HNRNPA1, CALCOCO2, APLP2, CDC34, ARGLU1,
ACADVL, SLC22A5, AMD1, BIK, KCNK1, CLDN1, NIT1, GZMA, FOXE1, DVL1, CFH, ZFC3H1, TRIM28, LRRC41, PIM2, SLC27A6, RXRA, CTSH, NEIL3, CSK, PHACTR2, LMO2, PTPRE, IQGAP2, TPSAB1,
XK, ORC1, EZR, UBE3C, MS4A3, PRC1, SLC25A37, CHSY1, ADCY9, U2AF2, SLC39A14, KIF14, ABCA2, ACTB, PNPLA6, HNRNPA3, SUN1, CROCCP2, MST1, NR2F1, PRKCSH, PLXNC1, ANKMY2, EIF3B

Decreased expression (250):
BAMBI, TIMM22, PITX3, THBS1, COG7, MMP12, ASS1, S100A9, MAMLD1, UCHL1, CXCL8, MX1, CYP1B1, FABP5, DOK5, BCL2A1, S100A8, POSTN, MEN1, LCP1, MMP1, CRELD2, CXADR, BPHL, MAL,
MMP9, GRB7, ISG15, PECR, CDH1, IL1RN, WDR7, LRRN3, CRYAB, CEP15, STMN2, MME, AOC1, IFIT1, CEMIP, DKK1, CRABP1, LCN2, FST, TGFBR3, THBS2, CD52, DAXX, GPER1, NOTCH3,
TAGLN3, CTSD, LTB, KRT5, PRKAR2B, HSD11B2, C14orf132, CHRNA3, MCTP1, HTRA1, IFI44L, CHAC1, INSM1, NDRG4, IFIT3, PCSK1N, FCGBP, GATA3, RGS4, CALB1, ARMCX1, IFITM1, COMP, MUC5AC, TUBB2A,
GABRP, CLDN8, FAM171A1, GADD45A, INHBA, NOTCH1, SH3BGR, LEFTY1, PEG3, PCP4, ROBO1, LITAF, HLA-DQA1, NPIPB3, RAI14, NUDT9, RCBTB2, PCOLCE2, ANK2, CHGB, FAR2, SRPX2, PTPRO, DPEP1, COX7A1,
CYP17A1, RPP40, ID3, PPP1R1A, POLR2D, DPP4, MUC2, PAPSS2, NRCAM, IFI6, CD74, MRS2, PHACTR1, EMX2, LXN, INA, GARS1, UMOD, IL7R, IFI27, PPP1R16B, ZNF91, SLC17A5, TYRP1, CREB3L1,
PF4, ZIC1, SCNN1B, DIRAS3, PCDH9, PPBP, ICAM2, SLC5A6, ATP6V1H, AKT3, S100A7, RTN2, MT1X, DDX11, VWA5A, CD59, NPHS2, CLDN3, NVL, SKAP2, ACOX1, DHDDS, CD200, FOS, QRSL1,
MAP9, SFRP4, PLPPR4, UCHL3, VAV3, CA4, CLTB, ACAN, TFPI2, SERPINB2, ID4, MAB21L2, F3, RALA, UBFD1, ZNF271P, PKIA, NEU1, SLC6A14, ACTA2, CLCA4, TSPYL5, GJA1, AKAP12, TEK,
TFDP2, CUTA, PPP1R13B, SWAP70, RNF125, LZTS3, C1orf54, PPP2R3A, PIK3CA, PAK1IP1, IFI44, GSTM3, CA6, DCUN1D4, GATC, LRRC15, CXCL14, PENK, LYRM4, RHOBTB1, RAP1B, ACVR2A, MRPS10, ZNF93, AGTR1,
OLFML3, TACSTD2, CYP1A1, PAMR1, IFRD1, TXNL1, LCMT1, TERT, TBX2, CIDEC, ATF3, GPM6B, NEBL, DDIT3, LORICRIN, RARRES1, ATP1B3, SLC4A4, CACNA1A, CAPN3, SEMA3G, RGS17, OPTN, CD177, CHMP1B,
SLN, EMP2, ZNF140, MDK, USP18, GOLT1B, TRPS1, SDHD, PRELP, CNPY3, SLC6A12, RSL1D1, OAT, ACAT2, SULF1, THBS3, SCN3A, KRT81, FUT3, CIAO3, INAVA, ADAMTS5, MECOM, NMRK1, MMP8
